Set: LJP005 MDAMB231 3H-enzastaurin-10
Species: Homo sapiens
Database: Enrichr library LINCS L1000 Chem Pert
Set type: genes differentially expressed after treatment with a drug or compound
Resource: https://clue.io/

Up-regulated or higher (37):
AKAP8L, APOE, ATP2A3, BHLHE40, CHI3L1, CLU, COL9A3, CPA3, CPB1, CRIP1, CRIP2, DNAJC12, DSC2, EPB41L3, GNAL, GRIA2, HMGCS1, IFI30, IGHM, IGLJ3, INSIG1, IVNS1ABP, KLK11, MCOLN1, ME2,
MTSS1, NTRK2, PLTP, PTGS1, RNASE1, SCD, SCG5, SERPINA1, SERPINB5, TCEAL9, TF, UGDH

Down-regulated or lower (34):
- ADRB2 (adrenoceptor beta 2)
- AMIGO2 (adhesion molecule with Ig like domain 2)
- ASAP1 (ArfGAP with SH3 domain, ankyrin repeat and PH domain 1)
- AUTS2 (activator of transcription and developmental regulator AUTS2)
- CCL20 (C-C motif chemokine ligand 20)
- CCL5 (C-C motif chemokine ligand 5)
- CCN2 (cellular communication network factor 2)
- CHIC2 (cysteine rich hydrophobic domain 2)
- CREB1 (cAMP responsive element binding protein 1)
- DCN (decorin)
- DKK1 (dickkopf Wnt signaling pathway inhibitor 1)
- DPYD (dihydropyrimidine dehydrogenase)
- DUSP4 (dual specificity phosphatase 4)
- DUSP6 (dual specificity phosphatase 6)
- EGR2 (early growth response 2)
- F2RL1 (F2R like trypsin receptor 1)
- FBP1 (fructose-bisphosphatase 1)
- FOLH1 (folate hydrolase 1)
- FSTL1 (follistatin like 1)
- HOPX (HOP homeobox)
- KCTD12 (potassium channel tetramerization domain containing 12)
- LIMCH1 (LIM and calponin homology domains 1)
- MYBPC1 (myosin binding protein C1)
- MYC (MYC proto-oncogene, bHLH transcription factor)
- N4BP2L2 (NEDD4 binding protein 2 like 2)
- NFE2L3 (NFE2 like bZIP transcription factor 3)
- RGS4 (regulator of G protein signaling 4)
- RPL36 (ribosomal protein L36)
- RPS4Y1 (ribosomal protein S4 Y-linked 1)
- SERINC5 (serine incorporator 5)
- SERPINB9 (serpin family B member 9)
- SMAD3 (SMAD family member 3)
- TLR4 (toll like receptor 4)
- UFM1 (ubiquitin fold modifier 1)
